Gene set: Generation Epididymal Adipose Tissue GSE76133 1
Species: Mus musculus
Database: Enrichr library RNAseq Automatic GEO Signatures Mouse
Study: GSE76133
Set type: genes differentially expressed between conditions of a GEO RNA-seq study

Up-regulated or higher (250):
2310022A10Rik, 5031439G07Rik, Actr3, Adam17, Adap1, Adcy7, Adgre1, Adss1, Ahnak2, Alcam, Amz1, Anpep, Anxa1, Anxa4, Apbb1ip, Apobec1, Arhgap25, Arhgap39, Arhgef10l, Arpc5, Atf3, Atp1a3, Atp6v0a1, Atp6v0d2, Atp6v1a,
Atp6v1b2, B4galt5, Blnk, Blvra, C3ar1, C5ar1, Cadm1, Capg, Casp1, Ccl9, Ccn5, Cd180, Cd300lb, Cd300ld, Cd300ld3, Cd44, Cd63, Cd83, Cd84, Cd9, Cdk18, Cerk, Cfl1, Clec12a, Clec7a,
Cmtm3, Cndp2, Col6a1, Col6a2, Colgalt1, Coro1c, Crlf2, Csf2ra, Csf2rb, Csf2rb2, Ctsb, Ctsk, Ctsl, Ctsz, Cxcl16, Cybb, Cyfip1, Cyth4, Dab2, Daglb, Dgkz, Dhrs3, Dlg3, Dnase1l1, Dnmt3a,
Dock2, Dock8, Dok2, Dot1l, Dpep2, Dpp7, E2f1, Efhd2, Elmo2, Evi2a, Evl, F7, Fam111a, Fam20c, Fblim1, Fgd4, Fnip2, Folr2, Fos, Fyb1, Fyn, Galc, Galns, Gas7, Gask1b,
Gla, Gltp, Gmip, Gpnmb, Gpr137b, Grb2, Gusb, H2-DMb1, Hcls1, Heatr5a, Hexa, Hk3, Hmga1, Ifngr2, Igsf6, Il10rb, Il7r, Iqgap1, Irf5, Itgam, Itgax, Itgb2, Itpripl2, Kcnn4, Lacc1,
Lair1, Lgals3, Lilrb4a, Lilrb4b, Lmna, Lpxn, Mafb, Mcpt4, Mcub, Metrnl, Mfge8, Mfsd12, Mical2, Mmp12, Mmp19, Mrc2, Myo1e, Myo1f, Myo9b, Myof, Naip2, Nceh1, Ncf4, Nek6, Nfya,
Nhlrc3, Nhsl3, Nrp2, Osbpl8, P2rx4, Pacc1, Palld, Pcna, Pea15a, Peds1, Pi4k2a, Pik3cg, Pik3r5, Pip5k1c, Pirb, Pla2g15, Plaur, Plekha2, Plekhb2, Plekho2, Plin2, Plk2, Plp2, Pltp, Plxna1,
Ppp1r18, Prcp, Cap1, Prune2, Ptgfrn, Ptpn7, Ptprc, Pmp22, Rab11fip5, Rab31, Rab3il1, Rab7b, Rab8b, Rap2b, Rasa1, Rassf2, Rgs1, Rhoc, Rassf4, RP23-145I16.3, Rtn4, Runx1, S1pr2, Scpep1, Sdc1,
Septin9, Sft2d1, Sh3bp2, Sh3kbp1, Sh3pxd2b, Shtn1, Sirpa, Skap2, Slamf7, Slc15a3, Slc66a3, Lat2, Slfn2, Smap2, Specc1, Spi1, Stard8, Steap3, Stmn1, Syk, Taok3, Tfeb, Tlr13, Tm6sf1, Tmem106a,
Tmem132a, Tnfrsf11a, Tnfrsf1b, Tnfsf12, Tns3, Lcp1, Tpcn2, Trim25, Trim47, Tuba1c, Tubb6, Uap1l1, Ubash3b, Ubd, Vat1, Vav3, Vim, Vsig8, Vwa5a, Was, Wfs1, Wipf1, Wsb1, Zfp710, Zranb3

Down-regulated or lower (250):
Bag4, Dpyd, Hibch, Arl4a, Igf2, Gsta3, Ppp1r1a, Tmem8b, Klhl21, Cbx7, Eif4ebp1, Pnpla2, Hibadh, Tmeff1, Per3, Dennd2d, Uck1, Ffar4, Ehhadh, Reep6, Eif4a2, Ifrd1, Adrb3, Adgrg1, Cfl2,
Id1, Tmt1a, Grhpr, Lnx1, Dhrs7b, Mogat1, Klf15, Camk2n1, Fam13a, Bcl7a, Raver2, Adhfe1, Nrg4, Aldh5a1, Ephx2, Gpt2, Phyh, Pacsin3, Ccdc69, Srgap3, Agt, Ybx3, Cluh, Ppm1b, Nrip1,
Grem2, Cebpd, Cd163, Acsm3, Cfd, Sort1, Fbxl4, Sephs2, Ralgapa2, Cp, Mgst1, Fmo1, Kdsr, Net1, Nphp1, Mims2, Slc27a1, Slc22a23, Mgst3, Fitm2, Nrbp2, Chchd10, Aldh1a1, Ces1f, Por,
Dbt, Ca5b, Abhd15, Ca3, Pde4dip, Uri1, Acadsb, Hint2, Pparg, Aacs, Fgfr3, Ces1d, Irak1bp1, Fbxo21, Gnai1, Dgcr6, Tcn2, Bnip3, Hsd17b10, Tafa5, Sik2, Rgs3, Slc25a23, Slc25a22, Pla2g12a,
Gys1, Cenpv, Gstt2, Cisd1, Akt2, Art3, Laptm4b, Sccpdh, Dnajb2, Rorc, Pim3, Adgrg2, Tst, Nudt12, Hsd11b1, Asns, Dpm1, B3galt2, Hlf, Kcnc3, Gpam, Tapt1, Acacb, Hba-a1, Vnn3,
Mocs1, Clpb, Rhbdl1, Cyp2e1, Acss3, Eci1, Retn, Gm20683, Adcy6, Chchd6, Hip1r, Kcns3, Hbb-bt, Mycl, Akap1, Nat8l, Dgat1, Btg1, Ormdl3, Chdh, Pdk2, Acvr1c, Rogdi, Gpat3, Kyat3,
Tbc1d20, Slc43a1, Vegfa, Crat, Echdc3, Chst1, Prr5, Cldn12, Pex3, Med14, Retsat, Adipor2, Echdc2, Fam107a, Cdo1, Mccc1, Efnb1, Pde3b, Ankef1, Glb1l2, Syt12, Hbb-bs, Atp10d, 1600014C10Rik, Klhl2,
Bckdhb, Snx21, Osbpl1a, Tmem134, Usp54, Ivd, Zfp503, Rgcc, Sh3pxd2a, Hacd2, Jag2, Plpp6, Prtn3, Bche, Fmo5, Klb, Timp4, Cdc40, Insr, Phyhd1, Mccc2, Fbxo31, L3hypdh, Acad11, Grb10,
Aldh6a1, Cyp4f17, Trp53inp1, Acsm5, Isca1, Pkdcc, Cyp2d22, Rnf125, Prxl2a, Fbxo45, Atp1a2, Aifm2, Sox7, Hba-a2, Txlng, Ginm1, Adipoq, Hsdl2, Rif1, Gpat4, Csad, Gphn, Rab40b, Echs1, Pex5,
Pde1a, Sult1a1, Apol6, Sqor, Sfxn1, Proca1, Phaf1, Acot4, Lrig1, Fdft1, Adig, Suclg2, Crls1, Msi2, Slc1a3, Cnst, Pck1, Apoc1, Gfod2, Clmb, Slc44a3, Syde2, Tshr, Glrx3, Bckdha
